Organism: Homo sapiens
Source: Enrichr library Diabetes Perturbations GEO 2022
Set type: genes differentially expressed in disease samples or models against controls
Resource: https://appyters.maayanlab.cloud/#/Gene_Expression_T2D_Signatures

Up-regulated or higher (123):
CHI3L2, CPA4, CGN, SCN7A, KNDC1, ITLN1, UBD, PTGDS, C4B_2, MUC16, FAM167A, AMPD1, CYSLTR2, COL4A3, LRRTM1, LCNL1, GRID2, CYP2J2, P2RX5, BLK, CD19, PKHD1L1, SLAMF1, ANXA8, KRT18,
CCL11, P2RY10, TGM1, OGDHL, LRP2, BRINP2, ASTN1, CDHR1, NELL1, UPK1B, SYT4, ZNF804B, PRG4, RBFOX1, STAB2, BNC1, NKD2, TRIM55, PRAME, GATA5, IGLL5, UPK3B, VAT1L, CD79A, GAL3ST2,
UGT3A2, MYH4, MGARP, GPC5, TFF3, EPPK1, SUSD4, TMEM151A, TCF21, CLDN1, CHRM2, HKDC1, JCHAIN, DSC3, CKMT1B, MS4A1, SLPI, ART4, ALOX15, RIPK4, GPR15, MYRF, LTA, KRT7, SERPINA3,
FAIM2, CFB, SLC27A6, SCG5, DRC11, COL4A4, NTS, DPYS, GPR174, CXCL6, IL24, EPGN, MYH13, HHIPL2, ACSM1, MSLN, KRT19, CA9, RELN, PPP4R4, GALNT9, GATA4, C7, OSTN, HSD17B6,
ADAMTS19, CCL21, MYH8, CPNE5, RSPO1, WT1, PTN, CDH19, RSPO4, LHX9, PROX1, TBX20, SMTNL2, GRB7, MAL, ITLN2, CRB2, SLC28A3, CKMT1A, FBXO2, MMRN1, SIRPG, TIMD4

Down-regulated or lower (198):
AADAC, ADAMTS18, ADAMTSL1, ADRA2A, AFF2, AGTR1, AHSP, ALAS2, ALDOC, ALX1, ANO3, APOB, ARHGEF16, ARPP21, ASPNAT, BPIFB2, CADM2, CAPN6, CD300LG, CDH20, CDKN2B, CDKN2C, CLEC2L, CLIC6, CPA2,
CRABP2, CRHBP, CRYM, CSN1S1, CTHRC1, CXCL14, CXXC4, CYP2C18, DEFB1, DKK1, DKK2, DMRT2, DMRT3, DNER, DSG2, DSG4, EGFL6, EN1, EQTN, ERBB4, FAP, FFAR3, FGF16, FREM2, GALNT13,
GDF10, GLDN, GPC6, GPR39, GREB1L, GRHL1, GRIN2B, GYS2, HBA1, HBA2, HBB, HBD, HBM, HOXA10, HOXA11, HOXA13, HOXA2, HOXA3, HOXA4, HOXA5, HOXA6, HOXA7, HOXA9, HOXB5, HOXB6,
HOXB7, HOXB8, HOXB9, HOXC10, HOXC4, HOXC5, HOXC6, HOXC8, HOXC9, HOXD3, HOXD8, HSD17B13, IGFN1, IRX1, IRX2, IRX5, ISM1, KCNB2, KCND2, KCNK2, KCNU1, KLF1, KLF14, KRT14, KRT16,
KRT79, LGR5, LMX1A, LOXL2, LRP1B, MAB21L1, MAGEL2, MAP1LC3C, MATN3, MFAP5, MMP12, MMP27, MMP3, MMP8, MRGPRX2, MYEOV, MYO18B, NMNAT2, NNAT, NOVA1, NPY1R, NPY5R, NRCAM, OPN4, OR51E1,
OSR2, PAPPA2, PAX3, PCDH7, PCDHA1, PCLO, PDE8B, PDZRN4, PF4, PGAM2, PI16, PITX2, PKP3, PNLIPRP3, POSTN, PPBP, PPL, PPP1R14A, PPP1R1B, PRKG2, PROKR1, PRRT4, PRRX2, PSG1, PSG11,
PSG3, PSG4, PSG5, PSG6, PSG7, PSG8, PSG9, PTHLH, RBP7, RERGL, S100A3, SAA1, SAA2, SAA2-SAA4, SAA4, SCGN, SCN4A, SELE, SEMA3E, SFRP2, SHANK2, SHOX2, SIM1, SIX1, SIX6,
SLC10A6, SLC22A12, SLC27A2, SLC6A15, SLC6A2, SP5, SP9, SPAG17, SPATA22, SPX, TBX5, TNMD, TNN, TNNT3, TUBB8, TWIST1, UBL4B, URAD, WNT11, WNT2, WSCD2, XG, ZFHX4

Gene list: GSE125856 Epicardial-vs-Subcut Hs Adipose
Study: GSE125856
